# DGKB

Organism: Homo sapiens
Source: Harmonizome dataset LINCS L1000 CMAP CRISPR Knockout Consensus Signatures
Set type: gene perturbation
Association: gene-gene associations by differential expression of gene A following perturbation of gene B
Measurement: gene expression by L1000 assay

diacylglycerol kinase, beta 90kDa. Diacylglycerol kinases (DGKs) are regulators of the intracellular concentration of the second messenger diacylglycerol (DAG) and thus play a key role in cellular processes. Nine mammalian isotypes have been identified, which are encoded by separate genes. Mammalian DGK isozymes contain a conserved catalytic (kinase) domain and a cysteine-rich domain (CRD). The protein encoded by this gene is a diacylglycerol kinase, beta isotype. Two alternatively spliced transcript variants have been found for this gene. [provided by RefSeq, Jul 2008] (NCBI Entrez Gene Database, 1607)

Increased expression (250):
XIC, CA2, MMP9, PCNA, TRAPPC3, CSF2RB, POLE2, EEF1A2, MDK, S100A12, IGFBP2, CDC20, CLEC11A, ARG2, NUSAP1, SLC6A8, IL17RB, NES, SLC25A6, TOR3A, SNCA, MUC5AC, ACAT2, GYPC, HAL,
ALDH2, DGKZ, CALML5, CSRP3, PWP1, TIMM9, GALNT6, RTN2, IDH2, FGFR3, LYZ, BGN, NUCB1, PRG2, RNPS1, MS4A3, CIAO3, FSCN1, SCAND1, BCL2L1, NIBAN1, QTRT1, ATP5F1D, TRIB3, TST,
FXYD2, DCXR, FBL, PRDX2, PRKCSH, PPDPF, FLOT2, P4HB, PMM2, CLC, RETN, GPX4, TAL1, MPST, TEAD4, UROD, NBEAL2, SDF2L1, BLVRB, MGAM, LSM7, FCGRT, H1-10, NQO2, SIRT3,
SULT1C2, MAP2K2, NLRP2, TRIB2, WDR13, LMNB1, SLC4A1, HMGB2, PPBP, CHI3L1, RXYLT1, TYMS, NT5DC2, MYL6B, GUK1, FHL3, U2AF1, H1-0, PQBP1, IER2, GTSE1, DLST, DNAJC7, ST3GAL6, PF4,
SDC4, FABP7, PACSIN3, PFKM, ANPEP, PTP4A3, PKM, NUDT4, HBD, TM4SF4, LIG1, CCR2, LTF, IVNS1ABP, SF3A2, EIF3L, MPO, ZNF593, RBM38, LY75, PDIA3, RRM2, RXRA, KCTD12, GRB7,
PGF, EEF1D, RCBTB2, SRRM2, AGRN, CAB39, ERP29, RNASE2, FKBP9, CD48, CLEC10A, CES1, TMEM204, CD40, RFNG, ARL6IP4, MCM6, ZNF580, NME3, TRAF4, AHSP, ALDH4A1, SLC7A7, BIRC5, IGFBP4,
RNASET2, CBX7, BTBD2, MME, PPM1F, SMC1A, CDK14, COXFA4L2, RFC2, PLXNB2, CA9, BCAT2, UROS, KIFC1, GNB2, IL32, TNFRSF4, PDZK1IP1, TNFSF10, HMBS, ADSL, EIF3D, ZFP36L1, ORC1, KLK8,
LSP1, ERCC1, FKBP8, EMILIN1, CAPN15, PCSK1N, GSTA1, BACE2, TMEM39B, PLIN3, VNN2, SLC3A1, EPX, RHCG, GTF3A, CX3CL1, ATN1, DLGAP5, EPHB4, TRMT5, ZFP36L2, AP2M1, MYBL2, CTSG, PAM16,
ADD3, CNN2, MCM5, NAGPA, ALDOB, ACAN, PDLIM4, FXYD5, MYBPC1, SLC4A4, GINS1, AHCY, RPS9, CARHSP1, ACTN1, NPTX2, CIRBP, KLF1, TIMP1, CD74, MBD3, IARS2, TIMM17B, RAB40B, TXN2,
SDC1, CRELD2, SND1, HOMER3, BMX, ZNF428, SH2B2, RESF1, XPNPEP1, CDC42, TBX2, PRPF19, TESC, PRIM1, LY6D, DDIT4, KRT14, GLB1L2, NELFB, GPRC5B, CCDC28B, EIF3B, LMNB2, SPAG5, ADISSP

Decreased expression (250):
RPS4Y1, MAP7, TOX3, RHOBTB3, TENT5A, GNAS, AKR1C2, KDM5D, TGFBR3, SLC39A8, ADH1B, DHRS2, DSP, TCIM, TM4SF1, NEBL, EIF1AY, DNAJC12, PMP22, EPB41L4B, PLS1, PHACTR2, MATN2, HSD17B6, AQP3,
LUM, TIMP3, PLA2G2A, AKR1C1, DDX3Y, EXPH5, CPD, ANOS1, TFPI2, CFB, CPM, BEX1, SPON1, KCNS3, GPRC5A, DCN, BAG2, TNC, EGFL6, NR1D2, EGR1, ABCA1, TCTA, GRIA2, IFI44L,
SCARB2, COL11A1, DST, COL4A5, ESRP1, JMJD1C, SYT1, CCNA2, CXADR, EMP1, RSAD2, TUFT1, PDZRN3, COBLL1, ERMP1, TXNDC9, STK26, CCL2, HSPA1A, ABCA8, CHGB, PLAT, LIMCH1, SEPTIN10, SLC19A2,
SFTPD, TFF3, TDRD7, C3orf52, SLC7A11, HLA-DQA1, MYO1B, TEX10, TGM2, PLP1, SLC39A6, SERPINI1, PERP, DCLK1, IL6, PPP2R1B, CEACAM6, AGT, INHBA, MRPS30, PTP4A1, H2BC12, ASPH, CADM1, SNAP25,
C3, EDNRA, TBX3, TCF12, AHR, NR4A2, TMEM47, DUSP10, POLR2D, APLP2, ITGA6, RGS16, LPAR1, TAC1, SFTPC, EPCAM, SCD, NPTN, LAMP3, PDHX, RNFT1, ETS2, PCP4, SERPIND1, SEMA3C,
OLR1, CDS1, SAT1, ANKRD17, SORBS1, HS2ST1, VLDLR, SPATS2L, MFAP4, TRIM36, AHNAK2, ARPP19, KRT19, KYNU, STMN2, PMAIP1, CTNNAL1, MARCHF7, KANK1, AKR1B1, PCSK1, TMOD3, SERPINA5, ZBTB38, FYN,
YAP1, ISG20, ATP8A1, CD83, MYO5C, RSF1, RCAN1, MFAP5, FBLN5, PLOD2, CD99, TMEM176B, AOC3, GPM6B, NR3C1, CCL14, COL15A1, SERPINA3, ACKR3, TASOR2, MAN1A1, IFIT1, ATP6V1C1, PROM1, TMEM267,
GALNT7, SCAMP1, ADAMTS1, CH25H, FGF13, CCL19, LAMB1, SECISBP2L, MYC, TMF1, EPB41L3, RAP1GDS1, ZCCHC2, OSR2, CACNA1A, SLIT2, PTPRD, REV1, TACSTD2, ADAM10, FMO2, TFF1, ZG16, VSNL1, SPIN1,
KIF1A, TNS3, SDC2, AMOTL2, SOWAHC, PTER, PIK3C2A, GPATCH8, SCG5, FBLN1, HACD3, UBL3, SERPINF1, PTCH1, SORBS2, MFSD6, FZD3, HIPK3, BCAS1, EMP2, HPS5, NKX2-1, MXRA5, CLEC2B, TMEM45A,
TSPAN1, LPXN, UBE3C, ST6GALNAC5, KLHL23, FOXA1, CALCA, CCN3, NTM, CCDC6, SRPX, TEAD1, SCUBE2, BBX, ID4, HSPB8, CLEC3B, PER2, RSRC2, BAG1, INSM1, PPIC, PCYOX1, DUSP2, CCL8

Link: https://ncbi.nlm.nih.gov/gene/1607
